# NXT2

Organism: Homo sapiens
Source: CM4AI KOLF21J CRISPRi Gene Perturbation Atlas, Harmonizome

Up-regulated genes (302):
ABCB11 ABCG8 ABLIM3 ACOT12 ACTG2 ACVR1B ADORA1 ADTRP AIPL1 AJM1 ALKAL2 AMDHD1 ANAPC4 APOA5 ARHGAP20 ARL14EPL ARL6 ASAH2 ASB12 ATP10D ATP6V0A4 AZIN2 B3GNT3 BATF2 BMERB1
BRPF1 C11orf96 C1QTNF12 C2CD4C C2orf80 C4orf46 C8G CABLES2 CACNA2D4 CASR CATIP CBLC CCDC121 CCDC13 CCL25 CCR6 CCR8 CD200R1 CD27 CELA2B CEMIP2 CEP78 CES3 CFAP65 CFAP73
CHRDL2 CHRM4 CIMIP3 CLCF1 CLCN2 CLCNKB CLDND1 CLEC4C CMTM3 CNGB3 COPZ2 COX8C CPED1 CR1 CSNK2A3 CXCR6 CXorf58 CXorf65 CYB561D1 CYP27B1 CYP4Z1 DEAF1 DEGS2 DNAJC22 DNAJC28
DNASE1L3 DPCD DRICH1 E2F7 ECE2 EDN1 EFEMP2 EGR3 EPO EPOP EQTN ERI2 ERLN ESAM EVI2A FAM107A FAM209B FAM86B2 FAN1 FCMR FCN3 FDXACB1 FER1L6 FGF23 FPR2
FXYD3 G3BP2 GALNT9 GBA1 GET4 GGACT GH2 GJA3 GLP2R GOLGA8R GPAT2 GPR101 GPRASP3 GPX6 GREP1 GRIN1 GRM2 GSG1 GUCY2F HCK HES4 HSD17B2 HTATSF1 IFNE IGFL3
IMPG2 INF2 INSL3 IQCJ IRF7 JOSD2 JUNB KATNIP KCNA5 KCNC3 KCNE1 KCNH7 KCNJ10 KCNK2 KDM4C KIRREL2 KIT KLF11 LAMP3 LANCL3 LAS1L LBHD1 LGALS12 LHX6 LILRA4
LIME1 LIMS1 LIN28A LMOD3 LPA LRRC61 LRRK2 LYG2 MAFF MAL MAPK15 MARS1 MBOAT4 MCM6 MEGF10-DT MFAP1 MGAT4D MIA MINDY4B MLF2 MMAA MRE11 MST1 MUC1 MUSK
MYH8 MYO7A MYOZ2 MYT1L MZB1 NAV3 NBPF8 NPBWR1 NPIPB8 NUTM2G OPN1SW OR2A5 OR2A7 OR51B5 OR56A1 OR6A2 PAGE4 PCDHA8 PCDHAC1 PCDHB12 PCDHGA4 PDE9A PDYN PEBP4 PEX14
PI15 PIWIL4 PKD2L1 PKLR PLCB4 PLEKHA5 PLIN1 PLK5 POF1B POU5F2 PRDM1 PRH2 PRSS16 PRUNE2 PTGDR PTGDR2 PTGER4 RAB32 RASSF9 RBM46 REM2 RGPD1 RHOJ RNASEL RNASET2
RNF222 RSPH1 RUNX1T1 SAAL1 SAXO4 SCIN SCN2B SCRG1 SDSL SERINC3 SERTM2 SFN SFRP5 SKA3 SLA2 SLC22A8 SLC40A1 SLC52A1 SLC5A8 SLC7A13 SMOC1 SNCA SNTA1 SNX22 SNX31
SOAT2 SOBP SOX10 SOX7 SPATA25 SPATA45 SPNS2 STARD4 STOML1 STON1 STRBP STX11 SULT1A3 SUN1 SV2B SYCP1 SYCP2 TACR2 TDRKH TEKT3 TIGD3 TIMM44 TM4SF19 TMC8 TMEM132E
TMEM86A TNFRSF18 TNFSF13B TREML1 TRIM50 TRPC6 TRPM1 TSPYL1 TTLL10 UBXN10 ULBP3 USP45 VPS37C VWA3B WASF1 WNK1 YY2 ZAR1L ZBED8 ZC3H11D ZEB2 ZFP57 ZNF324B ZNF524 ZNF723
ZNF816 ZNF862
